Organism: Homo sapiens
Source: Enrichr library LINCS L1000 Chem Pert
Set type: genes differentially expressed after treatment with a drug or compound
Resource: https://clue.io/

Up-regulated or higher (73):
- ARHGAP26 (Rho GTPase activating protein 26)
- IFI44L (interferon induced protein 44 like)
- ITGA2B (integrin subunit alpha 2b)
- EID1 (EP300 interacting inhibitor of differentiation 1)
- FLT1 (fms related receptor tyrosine kinase 1)
- PLXND1 (plexin D1)
- EIF4B (eukaryotic translation initiation factor 4B)
- PTMA (prothymosin alpha)
- CMPK1 (cytidine/uridine monophosphate kinase 1)
- LSM14A (LSM14A mRNA processing body assembly factor)
- AP1S1 (adaptor related protein complex 1 subunit sigma 1)
- ITSN1 (intersectin 1)
- DNTTIP2 (deoxynucleotidyltransferase terminal interacting protein 2)
- ACTL7A (actin like 7A)
- TLL2 (tolloid like 2)
- AKR1C3 (aldo-keto reductase family 1 member C3)
- ADH5 (alcohol dehydrogenase 5 (class III), chi polypeptide)
- CCDC59 (coiled-coil domain containing 59)
- ZRSR2 (zinc finger CCCH-type, RNA binding motif and serine/arginine rich 2)
- JPT2 (Jupiter microtubule associated homolog 2)
- ALX3 (ALX homeobox 3)
- PHKB (phosphorylase kinase regulatory subunit beta)
- CPNE3 (copine 3)
- PRKD3 (protein kinase D3)
- DENND5B (DENN domain containing 5B)
- DCTD (dCMP deaminase)
- PAX4 (paired box 4)
- FBXL12 (F-box and leucine rich repeat protein 12)
- SGF29 (SAGA complex associated factor 29)
- ACO2 (aconitase 2)
- DCUN1D4 (defective in cullin neddylation 1 domain containing 4)
- ERG (ETS transcription factor ERG)
- RBMS1 (RNA binding motif single stranded interacting protein 1)
- PLEKHA5 (pleckstrin homology domain containing A5)
- DNAJC15 (DnaJ heat shock protein family (Hsp40) member C15)
- ATP2B2 (ATPase plasma membrane Ca2+ transporting 2)
- ASGR2 (asialoglycoprotein receptor 2)
- ATP5F1D (ATP synthase F1 subunit delta)
- PLEKHA6 (pleckstrin homology domain containing A6)
- AIMP2 (aminoacyl tRNA synthetase complex interacting multifunctional protein 2)
- STX1A (syntaxin 1A)
- ARHGAP35 (Rho GTPase activating protein 35)
- ADRA2A (adrenoceptor alpha 2A)
- CD40 (CD40 molecule)
- CYP51A1 (cytochrome P450 family 51 subfamily A member 1)
- CASP1 (caspase 1)
- ZNF91 (zinc finger protein 91)
- CCDC25 (coiled-coil domain containing 25)
- APEH (acylaminoacyl-peptide hydrolase)
- LOC100508797
- XRCC4 (X-ray repair cross complementing 4)
- AMPH (amphiphysin)
- TADA3 (transcriptional adaptor 3)
- LSM7 (LSM7 homolog, U6 small nuclear RNA and mRNA degradation associated)
- CD24 (CD24 molecule)
- PTPN6 (protein tyrosine phosphatase non-receptor type 6)
- NALF2 (NALCN channel auxiliary factor 2)
- MAP2K2 (mitogen-activated protein kinase kinase 2)
- ZNF93 (zinc finger protein 93)
- ZNHIT1 (zinc finger HIT-type containing 1)
- AAK1 (AP2 associated kinase 1)
- DYRK1B (dual specificity tyrosine phosphorylation regulated kinase 1B)
- ARID5B (AT-rich interaction domain 5B)
- CHERP (calcium homeostasis endoplasmic reticulum protein)
- AKAP9 (A-kinase anchoring protein 9)
- RAB3GAP1 (RAB3 GTPase activating protein catalytic subunit 1)
- ALDH6A1 (aldehyde dehydrogenase 6 family member A1)
- KDM4C (lysine demethylase 4C)
- EMC7 (ER membrane protein complex subunit 7)
- SNX3 (sorting nexin 3)
- DTNB (dystrobrevin beta)
- PLEKHH3 (pleckstrin homology, MyTH4 and FERM domain containing H3)
- AGO2 (argonaute RISC catalytic component 2)

Down-regulated or lower (89):
- AARS1 (alanyl-tRNA synthetase 1)
- ACAA1 (acetyl-CoA acyltransferase 1)
- ACOT9 (acyl-CoA thioesterase 9)
- ADGRE5 (adhesion G protein-coupled receptor E5)
- ADGRG1 (adhesion G protein-coupled receptor G1)
- AICDA (activation induced cytidine deaminase)
- AK2 (adenylate kinase 2)
- AKAP13 (A-kinase anchoring protein 13)
- ALDH3B1 (aldehyde dehydrogenase 3 family member B1)
- ALOX5AP (arachidonate 5-lipoxygenase activating protein)
- ANGPT2 (angiopoietin 2)
- ANKRD12 (ankyrin repeat domain 12)
- AOAH (acyloxyacyl hydrolase)
- AP1M2 (adaptor related protein complex 1 subunit mu 2)
- ARHGAP33 (Rho GTPase activating protein 33)
- ARHGAP35 (Rho GTPase activating protein 35)
- ASGR1 (asialoglycoprotein receptor 1)
- ATXN7L1 (ataxin 7 like 1)
- BBIP1 (BBSome interacting protein 1)
- BBS4 (Bardet-Biedl syndrome 4)
- BMP3 (bone morphogenetic protein 3)
- BSPRY (B-box and SPRY domain containing)
- BUB1 (BUB1 mitotic checkpoint serine/threonine kinase)
- CAPG (capping actin protein, gelsolin like)
- CAPRIN1 (cell cycle associated protein 1)
- CD81 (CD81 molecule)
- CDC25B (cell division cycle 25B)
- CDH10 (cadherin 10)
- CENPC (centromere protein C)
- CEP135 (centrosomal protein 135)
- CLEC7A (C-type lectin domain containing 7A)
- CLN3 (CLN3 lysosomal/endosomal transmembrane protein, battenin)
- CNOT6 (CCR4-NOT transcription complex subunit 6)
- COPS7B (COP9 signalosome subunit 7B)
- COPZ2 (coat protein complex I subunit zeta 2)
- CREB3L1 (cAMP responsive element binding protein 3 like 1)
- CRIPT (CXXC repeat containing interactor of PDZ3 domain)
- CTAG2 (cancer/testis antigen 2)
- CTRB2 (chymotrypsinogen B2)
- DBR1 (debranching RNA lariats 1)
- EAF2 (ELL associated factor 2)
- EIF2B3 (eukaryotic translation initiation factor 2B subunit gamma)
- EIF5A (eukaryotic translation initiation factor 5A)
- EML3 (EMAP like 3)
- EN1 (engrailed homeobox 1)
- ENDOU (endonuclease, poly(U) specific)
- ENTREP3 (endosomal transmembrane epsin interactor 3)
- ERGIC3 (ERGIC and golgi 3)
- ERLIN1 (ER lipid raft associated 1)
- FAM149B1 (family with sequence similarity 149 member B1)
- FAM234B (family with sequence similarity 234 member B)
- FGFR2 (fibroblast growth factor receptor 2)
- FTSJ1 (FtsJ RNA 2'-O-methyltransferase 1)
- GABRR2 (gamma-aminobutyric acid type A receptor subunit rho2)
- GRM1 (glutamate metabotropic receptor 1)
- HNRNPH2 (heterogeneous nuclear ribonucleoprotein H2)
- IGFBP1 (insulin like growth factor binding protein 1)
- IL22RA1 (interleukin 22 receptor subunit alpha 1)
- INHBE (inhibin subunit beta E)
- INTS3 (integrator complex subunit 3)
- IQSEC3 (IQ motif and Sec7 domain ArfGEF 3)
- ITGA5 (integrin subunit alpha 5)
- ITGA6 (integrin subunit alpha 6)
- KBTBD2 (kelch repeat and BTB domain containing 2)
- KRT31 (keratin 31)
- LPGAT1 (lysophosphatidylglycerol acyltransferase 1)
- MAP2K2 (mitogen-activated protein kinase kinase 2)
- MTMR7 (myotubularin related protein 7)
- MVB12B (multivesicular body subunit 12B)
- NPEPL1 (aminopeptidase like 1)
- NREP (neuronal regeneration related protein)
- NRF1 (nuclear respiratory factor 1)
- PBX1 (PBX homeobox 1)
- PIGF (phosphatidylinositol glycan anchor biosynthesis class F)
- PKLR (pyruvate kinase L/R)
- PMEPA1 (prostate transmembrane protein, androgen induced 1)
- POU5F1P4 (POU class 5 homeobox 1 pseudogene 4)
- PPP1R14B (protein phosphatase 1 regulatory inhibitor subunit 14B)
- RAB31 (RAB31, member RAS oncogene family)
- RAI14 (retinoic acid induced 14)
- REEP4 (receptor accessory protein 4)
- RPA1 (replication protein A1)
- RREB1 (ras responsive element binding protein 1)
- RUVBL1 (RuvB like AAA ATPase 1)
- SERPINB13 (serpin family B member 13)
- SKIC2 (SKI2 subunit of superkiller complex)
- SOX11 (SRY-box transcription factor 11)
- SPAG7 (sperm associated antigen 7)
- XK (X-linked Kx blood group antigen, Kell and VPS13A binding protein)

Gene set: CPC006 RMGI 6H-cot-10b-44.4
